Organism: Homo sapiens
Source: Enrichr library L1000 Kinase and GPCR Perturbations
Set type: genes differentially expressed after knockdown, knockout, mutation or overexpression of the named gene
Resource: https://clue.io/

Up-regulated or higher (300):
AANAT ACOXL ADAMTS7 AFF3 AKAP6 ALOXE3 ANO2 ANP32A-IT1 ASCL2 ASMT ATP2B3 ATXN3 BBC3 BOK BRSK2 BTNL2 C13ORF41 C5AR2 C8orf44 CABP2 CACNA1B CACNA1C CACNA1G CCDC82 CDC14A
CDH8 CDKL1 CDKL5 CERNA1 CFAP410 CFTR CHD5 CHD9 CHRNB3 CHRNB4 CHRNE CLTC CNGB1 COL19A1 COQ8B CRACDL CRX CTAGE11P CYSLTR1 DAGLA DBF4B DDR1-DT DIAPH2-AS1 DNAJB14 DOC2A
DOCK5 DOT1L DRD3 DTX3 DUSP21 E2F2 EDA EEF1A1 EPHA5 EPS15L1 ERC2-IT1 EVX1 EWSR1 EXOSC1 FAM224A FBXW10B FETUB FEZF2 FFAR3 FGF22 FLJ13224 FOXE3 GABRA4 GABRB3 GALR1
GARNL3 GCK GCNT4 GH2 GIPR GLRA1 GNAT1 GNAT2 GNB3 GNL3LP1 GP6 GPR157 GPR45 GRAP GRID2 GRM7 GRM8 GSC2 GSG1 GUCY1A2 GUCY2F HCRTR1 HIC1 HMX1 HNRNPA3P1
HRK HUWE1 IDS IFNA1 IFNA2 IFNA8 IGF1R IGH IGSF9B IL18BP IL36R IL37 INSRR JAK3 JMJD6 KCNB1 KCNB2 KCNIP2 KCNMB3 KCNV1 KIAA0087 KIF25-AS1 KLF8 KPLCE KRT19P2
L3MBTL1 LAMA1 LAMB4 LGALS13 LGALS8 LINC00588 LOC100093698 LOC100130354 LOC100130741 LOC389906 LRRN2 MAML3 MAP2K7 MAPK4 MAPK8IP2 MAU2 MBTD1 MCF2 MIER2 MLL4 MTMR8 MTNR1A MTRF1L MUSK MYCT1
MYF5 MYO7B N4BP2L2-IT2 NACA NCOR2 NEU2 NEU3 NHLH2 NOVA2 NOX3 NPHP1 NPVF NR2E3 NR5A1 NRDE2 NRXN2 NTN3 OPN1SW OPRD1 OR10H2 OR2H2 OR2J2 OR2W1 OR3A1 OR3A2
OR7A10 OR7C1 OTUB1 OXCT2 P2RX6 PAPOLB PCDH11X PCDHA2 PDC PDE12 PDE6B PDE6C PDE6H PDE7B PHF24 PLAAT2 PLCH2 PPIA PPP1R37 PPP2CB PRAMEF10 PRDM9 PRKAG2 PRMT8 PRO2964
PRPF3 PRX PTAFR PTH PTPN1 PTPN12 PTPN21 PTTG2 PVT1 RAB3GAP2 RAB40A RAMP2 RASGRF1 RAVER2 REPS1 RFX1 RGP1 RGS6 RNF115 RNF216 RPL7A RPS15 RPS24 RPS6 RS1
RSU1 RUFY3 SAA3P SEC14L3 SEMG2 SERGEF SEZ6L SIGLEC8 SLC19A4P SLC22A17 SLC49A3 SLC4A5 SLC6A3 SMAD5-AS1 SMG7-AS1 SNTG2 SNX29 SOX14 SP3P SPATA31F2P SRF ST8SIA2 ST8SIA3 STX6 SUGP1
SUGP2 SUPT7L SYT12 SYT5 TACR1 TAF1 TAS2R8 TAS2R9 TBC1D29P TBX5 TEDAR TEX11 THPO TMC7 TP53AIP1 TPT1P8 TRBC2 TREX2 TRIM46 TRIM62 TRPM1 TSPAN9 TTLL5 UBR4 UBXN1
UNC45A URB1 VENTXP1 VEZT VSX1 VWA7 XCR1 ZBP1 ZBTB7A ZFTRAF1 ZIC4 ZNF154 ZNF224 ZNF235 ZNF34 ZNF362 ZNF440 ZNF471 ZNF484 ZNF549 ZNF614 ZNF749 ZNF80 ZNF81 ZZEF1

Down-regulated or lower (300):
AAAS ADAM15 ADAM22 AFG2B AGFG2 AKAP7 AMACR ANKS1B AP5S1 ART1 ASF1B ASTE1 ATXN7L1 AUNIP AURKB B3GALT1 BARX2 BAZ1B BBIP1 BIRC5 BMP6 BRAF BRCA1 BTN2A3P BUB1
C1orf174 C2orf72 CASR CATSPERZ CCDC57 CCDC7 CCDC87 CCHCR1 CCIN CCL16 CCNP CCR4 CDC25C CDC5L CDC6 CDK1 CDK10 CEBPA CENPM CENPO CENPS CEP250 CEP41 CEP63 CEP85
CFAP70 CGGBP1 CHAF1A CHAF1B CHRNA2 CLTCL1 CNOT6 CNOT9 CORT COX4I1 CT55 CTNS CUTC CYCS CYREN DAG1 DCLRE1A DCLRE1B DDX28 DDX46 DGCR5 DHFR DKFZP434A062 DNAH3 DNAJC16
DNAJC9 DTX2P1-UPK3BP1-PMS2P11 DUS2 DVL2 DXO DYRK1A E2F1 EFCAB11 ELAC1 ELK1 ENOX1 ENOX2 ERCC8 EVI5 EXD2 EXOSC9 F2RL3 FAM186A FAM66D FANCA FANCC FGF6 FIRRM FLOT2 FSCN3
FZD8 GABRG3 GALNT1 GEMIN4 GIN1 GJB3 GLE1 GTPBP3 GTSE1 HAP1 HDAC11 HDAC6 HERC2P3 HMGN2 HOXA4 HOXA6 HOXC5 HROB HTR1D IARS2 IBA57 ICMT IER3IP1 IFT25 IGHG1
IL21 IL22 IL25 INCENP INKA2 IRGC ITGAE JPT2 KAT8 KCNQ3 KDM4D KDM8 KHDRBS1 KIAA0586 KIF1C KIF20B KIF24 KIR3DX1 KRT33A KRT83 LILRA6 LILRB3 LIPC LMAN2 LMF2
LOC100128640 LOC100287590 LOC100506571 LOC100507284 LRRC75B LSM4 LTA LYPLA2P1 MADCAM1 MAL MAN1A2 MAP3K12 MAPK11 MARS1 MBTPS2 MCM3 MCMBP MCOLN1 MED18 MED7 MFAP3 MKI67 MKRN2 MOS MRPS16
MTERF1 MXD3 MYCBP NAA80 NAGLU NDUFA2 NDUFB1 NF2 NIPSNAP1 NRF1 NUDT13 NUDT2 OSBP OTUD7B P2RY6 PADI1 PARD6A PARP1 PATZ1 PBRM1 PCBD1 PCM1 PDCL PDIA4 PDK3
PIAS2 PIGK PIGO PKMYT1 PLA2G3 PLCB2 PLSCR1 POLE PPP3CB PRDM5 PRDX3 PREB PRM1 PRUNE1 PSMC3IP PTPN6 RAB3IL1 RBBP4 RBL1 RCAN3 RCC1L RFX2 RIBC2 RNASEH2A RORC
RPL27 RPL39 RPS15A RPS23 RPS2P45 RUNX2 RWDD2B S100A4 SARDH SDF4 SEC22A SEC23IP SERPINA4 SFI1 SGPL1 SH3BP2 SH3TC2 SIGLEC5 SIRPB1 SKP2 SLC2A4RG SLC30A5 SLC5A5 SLC66A3 SLCO1A2
SMAD9 SNX19 SPN SRRM1 STAG3L4 STIL STK11 SUCLG2 SYT2 SZRD1 TADA2A TCF20 TCTN2 TDP1 TEX13A TIMELESS TIMM8A TK2 TMED1 TMEM115 TMEM222 TMEM97 TMUB2 TOP3A TRAF2
TRAIP TRMT5 TROAP TSPY1 TTC33 TUSC2 UBE2D4 UBE4B UBOX5 VIPR2 WDR5B WDTC1 ZBTB1 ZBTB25 ZFP64 ZFX ZNF142 ZNF236 ZNF287 ZNF335 ZNF35 ZNF384 ZNF639 ZNF747 ZNHIT3

Gene list: STK3 knockdown 96h A549
